Set: CPC010 MCF7 24H-BRD-K30804015-10.0
Species: Homo sapiens
Database: Enrichr library LINCS L1000 Chem Pert
Set type: genes differentially expressed after treatment with a drug or compound
Resource: https://clue.io/

Up-regulated or higher (52):
- ADCY9 (adenylate cyclase 9)
- ARL2BP (ARF like GTPase 2 binding protein)
- ASAP2 (ArfGAP with SH3 domain, ankyrin repeat and PH domain 2)
- ASRGL1 (asparaginase and isoaspartyl peptidase 1)
- ATF1 (activating transcription factor 1)
- ATP6V0E1 (ATPase H+ transporting V0 subunit e1)
- B9D2 (B9 domain containing 2)
- CEP76 (centrosomal protein 76)
- GMFB (glia maturation factor beta)
- HMOX1 (heme oxygenase 1)
- HNRNPA3 (heterogeneous nuclear ribonucleoprotein A3)
- HNRNPH3 (heterogeneous nuclear ribonucleoprotein H3)
- HNRNPM (heterogeneous nuclear ribonucleoprotein M)
- HNRNPR (heterogeneous nuclear ribonucleoprotein R)
- HSPA1L (heat shock protein family A (Hsp70) member 1 like)
- IDH2 (isocitrate dehydrogenase (NADP(+)) 2)
- IFNGR1 (interferon gamma receptor 1)
- IGFBP1 (insulin like growth factor binding protein 1)
- IGFBP2 (insulin like growth factor binding protein 2)
- IL17RC (interleukin 17 receptor C)
- INTS9 (integrator complex subunit 9)
- ITGA2B (integrin subunit alpha 2b)
- ITGA5 (integrin subunit alpha 5)
- JUN (Jun proto-oncogene, AP-1 transcription factor subunit)
- L1CAM (L1 cell adhesion molecule)
- LILRB3 (leukocyte immunoglobulin like receptor B3)
- LMF2 (lipase maturation factor 2)
- LMO4 (LIM domain only 4)
- LOX (lysyl oxidase)
- LRPAP1 (LDL receptor related protein associated protein 1)
- MAP2K7 (mitogen-activated protein kinase kinase 7)
- NCAPD2 (non-SMC condensin I complex subunit D2)
- NPM1 (nucleophosmin 1)
- NRP1 (neuropilin 1)
- NRXN2 (neurexin 2)
- OR10J1 (olfactory receptor family 10 subfamily J member 1)
- PKLR (pyruvate kinase L/R)
- PKP3 (plakophilin 3)
- PPFIBP2 (PPFIB scaffold protein 2)
- PPIA (peptidylprolyl isomerase A)
- PPIC (peptidylprolyl isomerase C)
- PRDM10 (PR/SET domain 10)
- PRDM16 (PR/SET domain 16)
- PREPL (prolyl endopeptidase like)
- PRPF4 (pre-mRNA splicing tri-snRNP complex factor PRPF4)
- RENBP (renin binding protein)
- SLC27A3 (solute carrier family 27 member 3)
- SMC3 (structural maintenance of chromosomes 3)
- SNAP25 (synaptosome associated protein 25)
- TAF1D (TATA-box binding protein associated factor, RNA polymerase I subunit D)
- TBC1D1 (TBC1 domain family member 1)
- TM9SF1 (transmembrane 9 superfamily member 1)

Down-regulated or lower (12):
- ACAT1 (acetyl-CoA acetyltransferase 1)
- ATG4B (autophagy related 4B cysteine peptidase)
- C2orf72 (chromosome 2 open reading frame 72)
- CGREF1 (cell growth regulator with EF-hand domain 1)
- DENR (density regulated re-initiation and release factor)
- DSG2 (desmoglein 2)
- DUSP3 (dual specificity phosphatase 3)
- EBP (EBP cholestenol delta-isomerase)
- ERVMER34-1 (endogenous retrovirus group MER34 member 1, envelope)
- MYCBP (MYC binding protein)
- TIMELESS (timeless circadian regulator)
- TRPM3 (transient receptor potential cation channel subfamily M member 3)
